Ornidazole_SW 900
Homo sapiens, Harmonizome dataset Tahoe Therapeutics Tahoe 100M Perturbation Atlas

Ornidazole perturbation in SW 900 cell line (Tahoe Therapeutics)

Set type: drug perturbation
Association: gene-drug perturbation associations by differential expression of gene following drug perturbation
Measurement: gene expression by RNA-seq

Increased expression (100):
GBE1, NRG1, P4HA1, NDRG1, TRIO, VEGFA, CD109, FAM13A, RNF145, TMEM165, STC2, RBPJ, HILPDA, MRPS6, SLC5A3, HIPK2, ZFP36L1, COPA, ZCCHC7, RAI14, ZNF292, P4HB, WAC, FNDC3B, MGAT5,
CADM1, UBR5, ERRFI1, GRB10, PLOD2, HERC4, EYA1, TFG, PAG1, SLC2A3, RUNX2, TENT2, RAB1A, ESYT2, BNIP3L, PLIN2, SETD5, MACF1, KDM4C, ENO2, RICTOR, SEC23A, HIVEP2, HELZ, NUP58,
KCNMA1, GPRC5A, SOS1, BNIP3, RAB6A, SRP54, CTBP2, INSIG2, DENND4C, KDM6A, TTC3, GNPDA1, PRELID2, LIMCH1, RERE, MAP4K3, DDIT4, TPD52, FNIP1, EPS8, FAM193B, PCBP3, QKI, GPC6, XPO1,
FLNB, GOLGA4, UBA6, UGCG, GMCL1, FAT1, RAB3GAP2, SNX13, MTR, PICALM, ARHGEF12, SUCO, SLC25A37, MLLT10, HDGF, MMAB, SFMBT2, TRAM1, RPL3, BIRC6, PPP2R5E, IRAK3, SFXN1, PPP1CB, PFKFB4

Decreased expression (100):
GAPDH FN1 FTH1 HSPA5 PTGS2 EXT1 ASPH MT2A SQSTM1 CANX OSMR HLA-B GLIS3 VIM CD55 POLR2A IFI16 STAT1 VCL DCBLD2 CXCL8 UBC MAP1B LOC112694756 NRP1
TMSB10 DDX5 TOP1 HSP90AA1 FOXP1 HNRNPA2B1 ABL2 TMEM156 S100A6 SVIL AHNAK RPL12 CD44 ITGA2 ARF1 RPS27A ATP2B1 ARL6IP1 NFE2L2 RPL23 TXNRD1 NCOA7 HSP90AB1 TPT1 ACTN4
BICD1 RNF213 KLHL5 RPL35A FTL PARP14 BOD1L1 RRBP1 ITGB1 RPS24 ZC3HAV1 RIGI PCBP2 PDE4D MX1 PRRC2C ALCAM CALU NTN4 BZW1 SPRED2 RAB7A ENO1 THBS1 RPLP1
YWHAZ CAPN2 CTNNB1 TFPI RPL26 RAB31 IER3 EIF2AK2 YBX3 PLEKHA5 IFI27 ANKRD28 GNAS SDC4 EZR PITPNC1 SYT1 RANBP17 DST CPEB4 EEF2 NHS EIF1 ETV1 RPS20
